Organism: Homo sapiens
Source: BioGRID ORCS
Library: Avana (CRISPRn, knockout, Cas9)
Format: Pool, negative selection
Genes scored: 17670
Analysis: CERES
Hit criterion: Score.2 (FDR) < 0.05
Study: Meyers RM (2017), PMID 29083409

Hits (2267):
RAN, PSMB3, RACK1, RPL12, TBC1D3C, RPL37, SS18L2, POLR2L, AIRIM, POLR3A, EEF2, POLR2J, SNRPD1, PSMA6, YRDC, RPL23, POLR1C, FARSB, PRPF19, TXNL4A, CHAF1B, RRM2, CDC123, DPAGT1, MYC,
NIP7, KIF11, CDC45, ESPL1, BUB3, CDCA8, PSMB6, PCNA, SRSF2, ATP6V0C, MASTL, SNRPF, DONSON, EIF2S1, TRMT112, POLE2, PDCD2, SARS1, CCT4, CDK7, SMU1, LUC7L3, RAE1, SNRNP200, UTP15,
UTP4, PSMA3, WDR82, DBR1, RUVBL1, SNRNP25, CCT3, KPNB1, RPS20, POLR2I, PSMD14, RUVBL2, RPL24, TCP1, GINS2, ANKLE2, RNGTT, DDX49, PSMA1, RPL9, POLR2A, LTO1, POLR3K, SPC24, PSMD7,
RPS11, POLR3H, THAP1, RPL4, SF3B4, PPWD1, SF3A1, MED30, FAU, UBE2M, NEDD1, PLK1, WEE1, RPS3, AFG2B, ZMAT2, PRPF8, BUD31, RRM1, RPS9, MRPL33, PRELID1, PHF5A, DDB1, POP5,
RPL10A, DTYMK, PAFAH1B1, NCAPG, YARS1, RPS13, COPB1, WDR43, GEMIN5, RPL11, EIF3A, TARS1, CRCP, ATP6V1F, RPL27, WDR18, YARS2, SFPQ, TIMM10, SUPT6H, RNPC3, PSMB4, CDK1, SNRPE, SNRPB,
RPS6, CDC23, XRCC6, ELOB, HNRNPK, ETF1, CPSF4, RPS15A, ANAPC11, LETM1, SNAPC1, RPLP0, CCND1, DHX37, COPS6, RPL32, MMS22L, RFC2, COPB2, PSMG4, NCBP2, HNRNPH1, NUDT21, CDC16, PUF60,
RPL18, MIS18BP1, LYRM4, CDC5L, TBC1D3H, RPP21, NOP58, DNAJC17, RPL7, SBDS, SEPHS2, MAK16, MTBP, ORC6, RABGGTA, XAB2, CFAP298, DDX56, MARS2, RPL14, LRR1, CDC20, SF3A2, LSM2, MARS1,
NOL10, RPAIN, PFDN2, FBL, CENPW, EMC3, CSNK2B, COPA, MRPL21, RPS19, RPL18A, RPS8, CIAO2B, PSMA2, ATP6V1G1, CDAN1, DUT, NVL, DHDDS, SNRPA1, RPS29, NFS1, NOC3L, ECT2, ATP6V1A,
VPS25, TRIAP1, RPP40, TOP2A, ARL2, RBM8A, TXN, ATP6V1B2, SAP30BP, CHEK1, POLD3, DHX33, NUP43, ALG2, DTL, PRPF38A, EIF3G, UBL5, RBM25, AARS1, H3C15, RPL8, PDRG1, SNAPC5, ZBTB11,
INTS11, PSMA5, DDX55, RPA1, USP36, ARMC7, RBM22, HSPE1, NUP93, CDC27, TAF6, ILF2, SF3B5, PELP1, EIF4A1, RPL19, DYNC1I2, MDN1, SNAPC3, XPO1, RPA2, DYNLRB1, UBTF, WDR74, POLE,
SNRPD2, SDE2, NELFB, GINS1, EXOSC8, TRNT1, ATP6V0B, HAUS5, POLR2B, PSMD4, MCM5, ANAPC2, PRC1, EIF5, EXOSC4, CIAO1, FEN1, DDX41, TBCB, RPS27A, GRWD1, RACGAP1, MED11, TRRAP, SF1,
SRP14, ROMO1, NSF, RPS16, SRSF3, SOD1, HNRNPC, TAMM41, TSR1, SSU72, SMC2, MIS18A, OSGEP, POLR3B, ZNF217, EIF3E, RAD9A, RPLP2, PSMB5, EIF2B3, NARS1, RCC1, SAE1, CHMP6, PMPCB,
UTP20, ATP2A2, RPS12, RBM39, ZPR1, FCF1, PDCD11, WBP11, MVK, ELP1, PSMA7, BUB1B, BRF2, RRP12, KARS1, PWP2, HSPA9, CLTC, CENATAC, MCM7, TINF2, GTF2A2, GUK1, INTS3, U2AF2,
NIFK, TAF1C, GPN2, ALG11, MTREX, DDX42, TUBG1, POLR2E, WDR75, CDC7, RPS14, POLE3, SBNO1, COPS5, TRAIP, ZNHIT2, CRKL, EIF3CL, RFC3, DCLRE1B, SNW1, PCBP2, WDR55, U2AF1, PRPF31,
RPL38, CDT1, DYNC1H1, RSL24D1, RPS25, VCP, NMT1, CHMP2A, PSMD6, PRPF6, LONP1, ISCU, HYOU1, COA7, KIF23, SRSF7, CSTF1, BRF1, EIF2B2, SMC4, NUP133, TIMELESS, EIF3M, GSPT1, ACTL6A,
UBR4, AP2S1, SNU13, INTS9, ELAC2, URB1, CIAO3, RAD21, HDAC3, WDHD1, TUBB, POLR2D, IMP4, YKT6, CARS1, PELO, RPL31, SYS1, MMS19, EIF3B, TAF5, TOMM22, DHX8, BIRC5, CPSF1,
MED8, ELP5, GPN1, MRPS23, PMF1, RPS3A, XRN2, POLR1A, SMARCB1, SUPT5H, NACA, SNRPG, HAUS1, HSPA5, SRBD1, GTF3A, NAPA, NOP2, VARS1, SNAPC2, MRPL57, DNM2, SLU7, GTF2B, GMPS,
RPA3, MRPL43, EIF3D, SF3B3, PFN1, EIF1AD, NDC80, INTS5, CNOT3, CCT2, MSTO1, PSMD3, DAD1, NOL9, NOP16, ELL, XRCC3, CSE1L, NUS1, TPI1, SPC25, PAK1IP1, CIAPIN1, BUD23, AURKB,
TTC27, PCF11, SPOUT1, RFT1, MRPS6, TRAPPC1, VMA22, RPP30, CUL2, PTPMT1, FNTB, RPL35, CACTIN, MNAT1, GRPEL1, NCAPG2, NMD3, CLP1, TOP3A, NCAPD3, EMC7, RPE, QARS1, TARDBP, EIF3H,
TUT1, CCNA2, PRMT5, PDS5A, POLD1, HEATR1, CUL1, RPAP1, COPE, TRAPPC3, THOC7, NUP205, POLR3D, DDX47, PSMA4, NXT1, POLR2C, PABPN1, POLR1F, PRPF38B, DPH3, ACTR2, MED6, SMG1, RPL7A,
RPS28, UBE2N, CHORDC1, SF3B1, DDX54, RSL1D1, CLNS1A, COG3, COX7C, PABPC1, RPS18, KANSL3, RPS17, MCM3, PRMT1, IMP3, RBBP5, PCBP1, CDCA5, RBBP6, NOP9, USP5, RPL36, IPO7, NOP56,
ZMAT5, CMTR1, ESF1, MRPS21, ELP6, FERMT2, SEPSECS, DDX24, TONSL, WDR3, URI1, RPL36AL, VMA12, CENPK, MED26, RPL26, RPS23, ADSL, FXN, EIF4A3, EPRS1, RPS24, SOD2, AURKA, RPL27A,
LSG1, SRFBP1, YJU2, GMPPB, LSM7, CTCF, VHL, RNMT, TANGO6, RABGGTB, MTG2, TUBGCP2, ALDOA, WDR12, DDX10, RBM14, ISY1, MRPL10, CDC42, PRIM1, PAXBP1, POLR1E, RRS1, TARS2, SEC61A1,
MAD2L2, ORC1, PKM, ADAT2, TFRC, MRPS34, VPS41, MRPL41, RPL3, SLC39A7, PSMD12, FOXD4, PPP4C, PPP1R2, NDOR1, BORA, SMC3, KRI1, CYC1, KRR1, HNRNPM, TTI1, PAM16, SF3A3, RMP64,
WDR5, MTPAP, ACTR1A, SYMPK, NOL6, TMED7, PPP2R1A, IARS1, HAUS6, DCTN5, RPL37A, PHB1, VPS13D, BRIX1, SAP18, PSMC5, EIF6, WDR1, RPL13, RPL5, CHMP5, LSM8, DHPS, NSMCE3, CKAP5,
ACTB, NEDD8, EARS2, SNRNP27, MLST8, CDIPT, ATP1A1, SSRP1, POLR3E, SHQ1, SNRPC, SDHC, RPS5, IPO13, RPL34, NOB1, WDR7, HIRA, PMPCA, AHCY, SLC7A6OS, CAPZB, METTL3, PHB2, MTOR,
AARS2, NUTF2, PSMC6, GTF2E1, TBCC, POLR1H, CHERP, CHMP4B, AP2M1, HINFP, EXOSC6, MRPS12, OR4F4, POP7, UFD1, CDK11A, HYPK, ATP5F1D, TICRR, CTU2, PTCD3, PTK2, UBR5, DENR, ALG14,
PTPN23, ST20-MTHFS, SF3B2, CRNKL1, ACO2, GPN3, GGPS1, BYSL, PGD, MRPS11, IPO9, SDHD, WDR77, IK, PPP1R12A, EXOSC10, PPP6C, CDK9, ANAPC4, ILF3, HNRNPU, FMC1-LUC7L2, ZNF574, CDC37, ABCF1,
RGPD6, SRP54, HSPD1, BDP1, TRAPPC4, POLR2K, NELFA, NXF1, PSMC2, PPP1R8, ANKRD20A2P, RNF4, ATP5F1E, ATR, CHD4, EFTUD2, BANF1, ATP6V1E1, MAT2A, PKMYT1, MRPL4, GCN1, DNAJC9, RBBP4, PPP1R10,
MRPL38, PLA2G10, NUP88, ATF4, CHAF1A, CCNH, CINP, KIF18A, AQR, CNIH4, RTCB, CDC6, NCAPH2, RPL6, RARS2, UBA3, SEC13, PSMG2, GARS1, RPL17, SCFD1, ZNHIT3, ARCN1, LSM4, RPL23A,
RIOK1, NUP85, CENPN, MCM2, HARS2, NSMCE1, DCTN6, POLR2G, METTL14, TTI2, PRPF3, NUP62, SNRNP70, POLR3F, GAPDH, WNK1, ARIH1, PSTK, TXNRD1, AFG2A, HMGCS1, PRELID3B, HARS1, NRF1, RPN2,
YJU2B, WARS1, GTPBP4, TAF7, CCT5, TKT, H2BC11, SNRPD3, HSPA14, MRPL15, NOC4L, TPX2, RBM19, TUBGCP4, RPN1, ISCA2, METTL16, VIRMA, ELP3, EEF1A1, MRPL16, MICOS10, NCOA4, MRPS16, CEBPZ,
MRPL53, PPA1, SMG6, TERF2, RPS2, EIF2B4, PCID2, CHCHD4, RPS15, AHCTF1, KDM2A, MRPL49, UBA2, SGF29, CDK4, ERH, BRD4, ZNF830, NOP14, TOMM40, SRSF1, SNF8, PSMG1, ECD, UQCRFS1,
LAMTOR3, ESS2, FDXR, INCENP, MED4, NAT10, CYCS, PET117, PPP1R11, EMC1, RBBP8, NRDE2, DCTN2, TBCA, TUBGCP3, PES1, GINS4, SNRNP35, LAMTOR2, RPAP2, PYROXD1, PSMD13, MRPS22, MCM4, PSMG3,
DARS1, NCBP1, KNTC1, TNPO3, URM1, PSMC3, MVD, RCC1L, PIK3C3, BMS1, GPS1, COASY, HAUS4, RPSA, DDOST, RBM48, ZNF207, EIF3F, GEMIN6, NLE1, PSMD2, EXOSC5, EXOSC2, MRPS9, SUPV3L1,
GNB1L, ITGAV, DPH2, VPS18, RRN3, MED17, GTF2A1, MED18, TTF2, PARN, EIF5A, PPA2, BOP1, PSMB2, TMEM258, PPAN, GET3, FARSA, ACIN1, SYF2, SUPT16H, MED22, DSN1, DPH1, XRCC2,
POTEG, TOE1, PFDN6, DNAAF10, LSM11, RPP14, DR1, CENPA, COX17, RNPS1, NAA15, COQ4, OIP5, AQP7, RBM28, AFG3L2, SARS2, COPZ1, CSTF3, ERCC2, GRB2, FIP1L1, UBE2D3, XPO5, H2BC13,
PTPA, TRAPPC11, NCKAP1, TBL3, SNAP23, EIF3I, INTS4, CPSF2, ATIC, GTF2H4, CTNNBL1, MED1, TFAM, MRPL9, NOP10, LRPPRC, MRPS14, TAF8, TELO2, RPLP1, GPX4, MRPL18, RAD51D, DMAP1, CTDP1,
MIPEP, INTS7, ABCE1, AK6, MRPL27, EXOSC7, NAE1, RTEL1, RPL15, GINS3, TAF1B, MCMBP, ELP2, EIF4G2, KCMF1, NRBP1, SACM1L, PREB, NOM1, SRRM1, RFK, NDUFB10, PGAM1, GEMIN4, POLD2,
SRCAP, KTI12, U2SURP, HUS1, SRSF11, NCAPD2, MZF1, MOCS3, ELMO2, TOPBP1, RNASEH2C, PNKP, CMPK1, DDX23, PIK3CA, SRP72, PARD6B, PI4KA, PRORP, SASS6, IARS2, SUGP1, IPO11, PWP1, INTS1,
GNL2, PPAT, EEF1B2, NHLRC2, GBF1, ICE1, TPT1, NUF2, MRPL14, PGS1, IMPDH2, TBCD, CTPS1, SART3, H3C13, CWC22, TSEN2, PLK4, UTP3, RAC1, THOC5, COPS3, NHP2, RAD54L2, NFYC,
YEATS4, EMC4, AAMP, POLG, RHOA, RTRAF, MCM3AP, AMD1, MRPS24, ATP5ME, WDR46, MRPS26, SMG5, DNAJC11, POLR3C, FDPS, HECTD1, POLA2, EEF1G, TLN1, RAD17, NUBP2, ZCRB1, ABHD11, PPP2CA,
OXSM, DHX15, MRPL36, YY1, TSLIG3B, DDX11, ERAL1, SPTSSA, MRGBP, TTC1, ZNG1B, MCM6, ENO1, SPATA31A6, MRPS7, KRABD5, POLR1B, NPLOC4, SEM1, NUP107, MRPL40, FARS2, ACTR6, USP8, ALG1,
SDHB, MED9, EXOSC3, MRTO4, RFC5, METTL17, NAA35, UROD, METTL1, INTS10, EBNA1BP2, CCDC86, LSM6, TEDC1, PPRC1, CENPH, KIN, TRAPPC8, SON, COPS8, DCTN3, FBXO5, MRPL45, FAM86B1, NOL7,
SKA3, EXOSC1, INTS14, GFM1, H2BC4, E2F6, TRIT1, VARS2, RANGAP1, RNASEH2A, STRAP, SLC25A28, NDUFS5, CLASRP, NOTCH2NLA, BARD1, BCLAF1, BRCA2, DICER1, RUMY2, DDX27, TEX10, BRCA1, LAMTOR4, LARS2,
CWF19L2, ZNF492, SLC25A3, URB2, COX15, NUP155, EWSR1, MPHOSPH10, DDX18, SMN2, SART1, MRPS18B, RRP15, VPS33A, STIL, XRCC5, MRPL13, PTAR1, SRRM2, MRPL32, DPH6, PTBP1, MEN1, DOHH, VPS28,
SRP19, PAICS, THAP11, ELOA3BP, MRPL17, NUDC, RPTOR, POLR2H, MFAP1, MRPL55, RPS7, DDX19A, ILK, NDUFAF8, THOC3, SLC25A26, NR2C2AP, MAD2L1, DDX6, BCS1L, ATP5F1C, PPP1R7, THOC1, FNTA, FAM32A,
INS, EXOC3, THG1L, FASTKD5, NPIPA1, ANAPC5, UTP11, MDM2, RAD51C, UBE2I, CPSF3, KRTAP4-2, COG2, SEC61G, WDR48, ARHGEF7, SIN3A, TUBGCP5, POLR2F, DPH5, IPPK, MRPL12, SENP6, PSMD11, GET1,
UBA5, PPP4R2, TBCE, COPG1, RBAK-RBAKDN, ACTR10, TADA2A, MAGOH, TYMS, NUCLEOLIN, DHFR, RPF1, CCT8, TAF10, UQCRC1, UNC50, COPS4, ZNF559, METAP2, VMP1, OTOP1, HJURP, GTF2E2, CEP192, EP400,
EIF4E, RIOK2, SRRT, EIF2B5, FLII, SLC35B1, GTF3C1, TIMCC, TADA3, MECOM, LSM3, ARPC4, NUP214, DOLK, MRPS2, INTS8, UTP18, TUBGCP6, NUP98, GDI2, LIPT1, MYBBP1A, HMGCR, TUBE1, REV3L,
RPL7L1, STN1, GOLGA8K, CCDC59, OR4F21, DIS3, UQCRH, ALYREF, RBM17, CDC73, HNRNPL, MRPS5, PHAX, TWNK, TRIM28, MTG1, NFYB, GLE1, TIMM29, SPCS2, SEH1L, UTP23, SNRNP40, NDUFB4, NBPF3,
GLRX5, MRPL39, PPIE, LPAR2, DRAP1, ZNF676, RFC4, TRAPPC5, SETD1A, PRPF4, TPR, PFDN1, H2BC6, CCDC174, UFM1, C19orf53, RPIA, QRSL1, PDCD6, EEF2KMT, NOLC1, RPS27, PPIH, MRPL35, AHCYL1,
VPS51, ZC3H8, POLRMT, NAA50, MRPS35, RPUSD4, EEFSEC, SPCS3, UBE2L3, FAM25G, PFDN5, LRRC37A3, ATP6V1D, SERBP1, RABIF, UQCRB, PNPT1, LIAS, NDUFA6, CCNK, WDR83, SRP68, KANSL2, ZBTB35, UPF1,
NPAT, UGP2, H2BC14, RAD51, NSA2, TSPYL5, GOSR2, ANAPC15, DHX36, SMARCA4, KIF18B, EIF2B1, GEMIN7, CFLAR, SMARCE1, TMA16, CDC40, MRM2, ZC3H18, DNAAF5, FCHO2, RRAGC, NDUFS2, ZRANB2, GET4,
TSFM, BRK1, MRPL2, PRPF40A, SCAP, RBM42, CHCHD1, UBAP1, KATNB1, NDUFB6, GFPT1, DDX20, PPP2R3C, NDUFA8, USPL1, DARS2, UQCRQ, NAA20, DNAJA3, PDCL, PPIL4, GSTT2B, SRF, CENPP, RPL28,
ZNG1E, GPI, WDR25, LENG8, NBPF11, PPIL1, ANKRD11, CFL1, DDX59, TSEN54, SEC61B, LARS1, COX5A, DAP3, CEP43, ZEB1, PTCD1, POT1, MRPS27, ARPC3, BCAR1, NSMCE2, PRKRIP1, ARGLU1, SNUPN,
MRPL46, CRLS1, CHTF8, ASF1A, TAF1D, RPP25L, DDX39B, RPAP3, PMM2, NDUFA11, EED, COX6C, RPF2, GFER, HSCB, CFAP20, NUBP1, CCAR1, H2AC20, ZW10, STEAP3, ZBTB17, DNMT1, GTF3C6, MRE11,
SNAPC4, YEATS2, SPTLC1, TIPIN, ARFRP1, DDX51, CEP131, STARD7, TEN1, ATP5F1B, HAUS3, USP17L5, SSB, KAT8, RPS21, INTS6, MED28, ATP5MF, PSMD1, GTF2H3, H2BC18, COX19, GTF2H1, OGDH, NOL8,
MIS12, ANLN, BRD2, TEDC2, NCAPH, ZWINT, GNL3, POP1, PDCD5, ATP5PF, HNF1B, BCAS2, ANAPC13, GTF3C5, CPSF6, TIMM13, TOMM20, PMVK, SMNDC1, UMPS, ZNF317, SEC63, LCE1C, BAP1, MTCH2,
PUM1, RNF40, PFAS, PPP1CB, ATRIP, GTF3C4, NUP160, DCPS, NDUFAB1, NDUFB8, MICOS13, COG4, CAP1, NUMA1, H2AZ1, EXOC4, CCNB1, ZNF253, ZFC3H1, POLE4, SGO1, MRPL23, CFDP1, FTSJ3, ZNF442,
MRPL34, FH, MED7, ANAPC1, TPRKB, XPOT, RCL1, SNIP1, DNLZ, PRRC2A, MTERF4, ZNHIT6, KAT5, MEPCE, EIF3J, TIMM9, 729574, TTK, IFITM3, SURF6, TUBB8, GOLGA6L10, UPF2, SRSF10, TUBD1,
POLG2, USP10, COX10, RMI1, SMC5, MRPL50, FPGS, DHODH, MOG, PYM1, ATP6V1H, LARP1, CLSPN, NDUFA2, COX6B1, MRPL19, GTF2F2, NDUFB7, NSL1, RRP7A, SUGT1, CRAMP1, SPDL1, ZFP69B, RRP1,
PXN, EFL1, CCT6A, PSMB1, NDUFS8, PPIL2, NUDT4, STX18, AASDHPPT, TXN2, CHTF18, CEP97, THAP12, UQCRC2, RICTOR, ACTR8, MRPL37, EXOC8, TP53RK, PIGS, C1D, FBXO11, DHX16, TFB1M, MAX,
PDE4DIP, AATF, VPS35, COG8, LIMS1, SMARCA5, KRTAP5-7, SSBP3, GTF2H2C, TICAM2, NAA25, TFB2M, RPS19BP1, RPL22L1, TSG101, CNN2, ARID1B, STX5, DHX9, DLG5, MRPS18A, RAD1, SKP1, TRA2B, CCP110,
SRPRA, UBA52, ELP4, H1-4, ZNF622, UPF3A, EP300, TOP1, IFITM2, ADSS2, LPA, ASH1L, LCMT1, NDUFB9, BUB1, CTR9, C1QBP, GNPNAT1, TTC4, COX5B, ANKRD49, SREK1, DLD, UBC, PSMC1,
STON1-GTF2A1L, SSBP1, ARHGAP5, RRAGA, TIPRL, NPIPB5, PDPK1, MRPS30, BANP, TAF2, WDR70, NDUFS1, VPS29, IPO5, HMGN2, MARK2, CHMP1A, NDUFAF7, SPDYE2, IFT70A, SDHA, NDUFAF3, PTPN11, COQ2, NUP153,
VPS45, ABT1, CHMP3, BUD13, KIF14, PDAP1, TMX2, LINC03124, UQCR10, SKIC8, OSTC, C9orf78, DNAJC8, CCDC137, ADAT3, DNAJA1, DDX5, MRPL51, NOL11, TFIP11, PFDN4, BTAF1, NPM1, GGTLC2, NFU1,
DDX52, METAP1, NDUFC2, INTS2, TIMM22, MRPS31, TBC1D3B, ATP6V1C1, EIF2S2, COG1, OR11H1, SMG7, CXXC1, PGM3, NOL12, RHBDF1, MRPS25, PNN, NAF1, GOLGA6A, UNC45A, PIK3R4, SMC6, SFSWAP, HEATR3,
INTS13, MYBL2, SKA1, PHF12, PDE12, METTL23, COA6, PAX8, RNF8, GADD45GIP1, MTRNR2L8, TFDP1, KLC2, TIMM44, IBA57, GMNN, MZT1, TRIM49C, POP4, YAP1, EXOC2, PARS2, TSC22D2, ISG20L2, PSME1,
POU5F1B, MFN2, PPME1, DDX21, H2AC12, MECR, RBMXL1, PRKCI, SRPRB, CENPE, OR2T5, AP2B1, ZNF816-ZNF321P, AGO2, CFD, ARID2, TRUB2, NOC2L, ARF1, SCO1, TBP, TUBA1B, MRPL28, FIG4, DDX1,
GTPBP10, EIF4G1, OR1E2, RNF20, DPY19L2, HAUS8, EMC6, KPNA6, CARM1, ANKRD36, GART, VEZT, VAC14, MRPL54, PSMC4, LTV1, EXOC5, PPP1R15B, TSEN34, BCL2L1, STAT5A, SF3B6, FDX1, NDC1, MRPL20,
HSPE1-MOB4, AGAP6, HEMK2, RSRC2, ORC5, MED19, MRPL58, GAR1, UBE2S, COX11, MRM3, RPL17-C18orf32, TREML2, COA5, NOP53, ARF4, ASNS, COQ7, NPIPA5, MCAT, ZFR, GABPB1, RBM4, MED10, RPL41,
CNOT1, JAZF1, SAMM50, DRG1, DXO, THOC6, NSMCE4A, TCERG1, TUBA1C, VPS72, NKAPD1, H2AC4, HNRNPA1, SEC16A, CNOT9, NUDCD3, AKIRIN2, RTTN, APC, TRMT5, MED29, YAE1, GTF3C2, ATXN7L3, PAF1,
CCNL1, COG6, SLBP, TBL1XR1, GCSH, SDHAF2, STK11, CHD8, DPY30, RANBP1, PALB2, ARMC6, SDAD1, KLF5, RPP38, HAMP, PPARGC1B, COPS2, PITRM1, RAB10, TRMT6, CENPT, RINT1, BLTP2, GTF2H2,
MEAF6, ZBTB7A, SLC2A1, ALG1L1P, TUBB3, COX4I1, WWTR1, GLRX3, UXS1, CAD, USP7, ABHD17A, ZNG1C, MRPL48, MRPL3, GRSF1, RHOQ, EMC2, CBLL1, NDE1, ADNP, MALSU1, PARVA, RB1CC1, CCDC78,
YPEL3, H2BC15, ARHGAP11B, TCOF1, GPATCH1, UTP25, WTAP, PALM, CYP2A13, C1QTNF4, MST1, LTB4R2, ZCCHC9, RIF1, TERF1, TAX1BP1, VCL, ZNF284, ZNF407, MRPS28, ACTR3, LARP4, DLST, ATP5MG, CD2BP2,
MED31, HLA-C, NELFE, DNM1L, USP37, PRDM10, CCNF, EXOC1, ZNHIT1, CRK, TAF4, PIGM, EPOP, KMT2A, E4F1, DDN, FAF2, GPAT2, ITGB3, WARS2, MIMS1, ZNF335, C8orf33, DDRGK1, FDFT1,
YPEL1, HNRNPA2B1, OR2T3, DIMT1, FANCA, ORC4, LENG1, NSUN4, AURKAIP1, YBEY, KNL1, GATB, MRPS10, NBPF15, ZNF236, NDUFB3, SNRNP48, EIF1, TIMM23, SIVA1, SETD2, TRNAU1AP, FZR1, ATP5F1A, MRPL44,
PKN2, PPP1CA, XYLT2, BET1, KIF20A, HSF1, FANCM, WASHC3, BPTF, DPPA5, KIF2C, CARS2, BAZ1B, USE1, MTRF1L, EIF4B, MED24, LIG3, POGZ, SRSF6, TOR2A, RPL29, GAK, ZFP90, CDCA3,
COX16, ICE2, VPS37A, DROSHA, PRPF39, CCDC106, NELFCD, NPEPPS, DPM2, RNF168, AFDN, MRPL1, UQCC2, TNNT2, CDK5RAP2, FRG2, CENPS, ZNF174, FSAF1, SLC25A22, ZNF468, ANKRD52, CIT, ACTR5, CEACAM6,
CUL3, HERC2, PEDS1-UBE2V1, GALP, NDUFB5, NAPG, NUP54, SCAF11, TRMT10C, TGS1, CYB5R4, WDR4, PSAT1, H2AX, RIC1, PDCD7, DLG1, PRAMEF17, COP1, TLCD1, STRN, XRCC4, NME6, MED21, ZNF254,
NPIPB6, FAM219A, FGF10, NPB, SFR1, PSMD8, RIC8A, CSNK1A1, SULT1E1, TXNL4B, GTF3C3, SLK, KCTD10, GANAB, NUMBL, COX18, FCGR1BP, EGLN2, NUP50, EIPR1, LST1, MANF, ZNF629, C17orf58, NFATC2IP,
COXFA4, RMND1, MED20, GJA3, ERCC4, GABPA, MAP1LC3B, PSMB7, CIAO2A, MRTFA, HGS, OBP2A, H2BC21, FAAP100, ARGFX, RARS1, HDIP1, TOMM70, GPX8, NME5, PIGW, RTF2, TXNDC17, NOA1, SLC25A10,
CDC26, CPNE7, CCDC12, CEP152, MRPL30, H3-3B, PGM5, UFL1, EIF2AK4, WRN, COG7, TBC1D3F, HTT, WASHC5, CGB5, MRPL47, BSG, FANCF, SKIC2, RRAS2, ACD, OST4, PA2G4, RBX1, CUL7,
WDR83OS, KLHL9, PLGLB2, RPRD1B, MYADM, PPP6R3, MBD3L2, TNPO1, NDUFA10, CPAP, TAF3, MSRB1, EDC4, TMEM82, DPH7, ATL2, MARCHF9, MDM4, OR2T29, GNG3, NDUFAF1, GATC, PSD4, MCRS1, WBP1,
SLC25A1, ASNSD1, SYT5, RNASEH2B, SMG8, LAMTOR1, CAMSAP2, ZBTB45, RRP9, ZNF763, PGLS, PPIA, CTC1, ATP6V0D1, OR4N2, OR2T2, HSD11B1L, PRODH2, PAK2, SLC35B2, NEMF, STRIP1, PPP2R2A, MBTPS1, SETD5,
MAPRE1, RABL2B, ATP5PO, MRPL24, XRCC1, EPN3, BRIP1, SLX9, ISCA1, H3-3A, COG5, LRRC37B, BRPF1, ZNF593, RAC3, CHAMP1, OR7A10, GLMN, SUDS3, VPS54, B3GAT3, SPAG5, STIMATE-MUSTN1, MRPS17, SPTLC2,
HNRNPR, DDX28, MTERF3, CASC3, NDUFAF4, POTEJ, LTN1, MXRA7, SLC38A2, SLC25A19, ADRM1, CIP2A, SIGLEC14, NDUFV2, CHCHD2, NDUFS3, KRT17, RGP1, DNTTIP2, SLC27A5, PRAMEF6, OR7D4, INTS15, EIF3L, DHX29,
WDR24, RPUSD3, MTHFD1, HOXD11, CEP68, UBE2J2, H2BC7, KRTAP21-1, BCAN, VPS16, SCO2, POLQ, SP2, ZNF382, YWHAE, ZFP1, NBEAL1, KANSL1, TAF12, FECH, FOXD4L6, PLRG1, C2orf68, NUCB1, RCOR1,
TACC3, CSH2, WDR33, UBQLN4, NUP42, RSPH10B2, LLPH, MCM10, C1orf159, AKTIP, H2BC3, UAP1, SMURF2, PHF10, POLR1G, LOC7795, TVP23C, KRTAP9-4, ADAM11, MIEN1, SP1, CACNB3, PDXDC1, PALM2AKAP2, TMEM240,
CENPC, ABHD13, RBSN, MSL1, PIGT, MRPS18C, RHOF, YBX1, SPRTN, DDX46, ARPC2, KDM8, YJEFN3, XRN1, RTN3, PCNT, MDC1

Screen: Cell-essential genes in CAL-51
To identify gene hits at an FDR < 0.05, ORCS estimated FDRs for the CERES Avana dataset using customized gold-standard positive and negative sets of genes. The custom positive set included genes essential in at least 90% of cell lines in both the CERES Avana dataset (PMID:29083409) and the 10 lines included in Bertomeu et al. (PMID:29038160). The custom negative set included genes essential in zero cell lines from one of the two datasets and in <=10% of the other dataset.
Cells: CAL-51 (Breast Adenocarcinoma Cell Line)
Setup: Timecourse, 21 Days
Phenotype: cell proliferation
